Pentobarbital-70 mg/kg in Water-Rat-Liver-5d
Rattus norvegicus, Enrichr library DrugMatrix

Set type: genes differentially expressed in rat or human cells and tissues after a compound
Resource: https://ntp.niehs.nih.gov/drugmatrix/

Up-regulated or higher (293):
Hao2, Abat, Rarres2, Sars1, Vps25, Nae1, Fcf1, Proc, Eif5, Ttc1, Hexa, Tmem176a, Arap1, Cnpy3, Ap2m1, Kctd6, Cisd1, Ndufs7, Hsd17b2, Serping1, Mrps23, Rexo2, Cisd3, Emc10, Pon1,
Acox2, Mpp1, Col18a1, Mrpl28, Lypla2, Rab11a, Rdh16, Bloc1s2, Clk4, Prkag1, Orm1, Rbp1, Tmem205, Pitpnb, Ndufb8, Cops9, Dnajb9, Dlc1, Exosc5, Cd14, A2m, Rps19, Cdc42, Eef1b2, Ephx1,
Jtb, Cyp2c6, Ahcy, Atp13a1, Nap1l4, Erlin1, Timm13, Amacr, Eif4ebp1, Rps15, Tmem147, Slc26a8, C9, Serpina10, Aspg, Fbxw5, Nit1, Gstt3, Tmem214, Cpn1, Fmo5, Arpin, Mat1a, Rpl23, Fkbp11,
Ctdsp1, C18h18orf32, Slc46a1, Dhrs1, Serpina3n, Mrps12, Hp, Plcg1, Ctsl, Slc37a4, Ces1e, Serpina11, Eif3g, Rps6, Mrps35, Cops4, Vdac2, Isoc2b, Rack1, Fcna, Sptlc1, Nupr1, Cul3, Tmem256, Echdc2,
Mrpl30, Bri3, Trap1, Cpb2, Acadvl, Uxt, Babam2, Pmpca, Gstp1, Gmppa, Npc2, Adh1c, Mbl1, Ptgis, Med25, Sdhb, Cdh17, Tbca, Yipf1, Slc39a4, Nsmaf, RGD1561181, Cnppd1, Rab17, Psmd5,
Plbd2, Ppp3ca, Cox19, Hadh, Fahd2a, Khk, Pgap2, Osgin1, C5h1orf50, Selenbp1, Ywhag, Uqcc2, Stat3, Naxe, Rnd2, Msrb1, Emc3, Abtb1, Depp1, Cpt1a, Atp5f1a, Ssna1, Rpl10, Usp5, Cope,
Ncln, Pop5, H1f0, Psme1, Haao, Lias, Abcc6, Spp2, Atg101, Apoa1, Plpp3, Cox14, Dhrs3, Thap3, Rnf7, Atp5mc3, Tln1, Stag1, Lrp1, Skap2, Dnpep, Clns1a, Nedd8, Wfdc2, Ptprj,
Actl6a, Dhrs11, Phpt1, Enpp2, Mtarc2, Csad, Xylb, Gnmt, Slc22a7, Zfand6, Hrg, Samm50, Naxd, Dcxr, Pts, Grhpr, St3gal6, Htra1, Cpne8, Pigr, Use1, Clu, Comt, Rps11, Fmc1,
Usp3, Stx5, Slco2b1, Tmed10, Itih3, Rpl12, Ugdh, Ftcd, Upb1, Pccb, Dpys, Txndc15, Triobp, Fbxo7, Mrpl16, Pgam1, Itpa, Ncoa1, Furin, Laptm4b, Mpst, Glyatl2, Amigo3, Micos10, Lrpprc,
Adipor2, Mrps16, Hsd3b7, Lman1, Gpat4, Prdx2, Prodh2, Mrpl17, Apoe, Pdrg1, Apoc1, Oaf, Urod, Bola1, Stat2, Bud31, Ugp2, Ube2l6, Phb2, Mrpl52, Akr7a3, Gucy1b2, Alad, Parl, Mrps33,
Pfdn1, Pbld1, Gadd45gip1, Sod1, S100a16, Fmo1, Sec31a, Ip6k1, Nqo1, Slc17a5, Gars1, Apoa2, Abcb6, Apcs, CES5, Unc50, Mrpl14, Rhog, Jade1, Tst, Cldn3, LOC682217, Psma6, Cyp2e1, Trappc6a,
Atp5po, Mterf4, F5, Urah, C13h1orf115, Srrm2, Ctsf, Mogs, RGD1564906, Sf3b2, Dnajc15, Rpl10a, Tmem14c, Mtarc1, Psmb7, Cnot10, Tyrobp, Fbxl3

Down-regulated or lower (307):
Cth, Osbpl9, Acp2, Gdi2, Slco1a1, Sec11a, Nme2, Cxcl12, Prph, Msmo1, Ssx2ip, Lipc, Gck, Psme2, Ccl6, Cd63, Irf2bpl, Gfm1, Gbe1, Ugt2b15, Ubl3, Bsg, Ehhadh, Kcna2, Nsdhl,
Sc5d, Park7, Napa, Vps51, Vdac3, Hnrnpk, Hacl1, Med1, HSD3B, Retsat, Acsl3, Crot, Lamtor2, Pecr, Dnajc3, Ibsp, LOC366772, Tm9sf1, LOC120101643, Icam1, Tmbim6, Sult2a1, Tprg1l, Fabp1, Spcs3,
Abcb11, RGD1563521, Prodh1, Amfr, Mal2, Mpc1, Gsta2, Cyp1a2, Acly, Ndufv2, G0s2, Gamt, Adora3, Tsc22d1, Selenop, Uqcrh, Cycs, Mdh2, RGD1565157, Sephs2, Rnase4, Apoa5, Tmed2, Serpind1, Atp6ap2,
Tm9sf2, Hspb8, Azgp1, Mif, Dpp4, Mtch2, Esd, Asic3, Lcat, Suclg1, Atp5pb, Rps17, Chka, Nlgn2, Acsm2, Npm1, Pon2, Psma1, Sult1e1, Nr1h3, Uox, Gc, Akt1, Csrp1, Aox1,
Avpr1a, Gclc, Gsta3, Rab29, Luc7l2, Rpl29, Ldhal1, Cox7b, Ube2b, Cyp2c22, Ppp1r3c, LOC685548, Hibadh, Slc22a18, Acsl1, Ccdc126, Isca2, C5l1, Herpud1, Baat, Slc25a30, Sdhd, Ivd, Rbis, Cfi,
Hspe1, Mrps7, Smad5, Mgat3, Septin9, Hadhb, Pklr, Manf, Idi1, Bmp1, Adtrp, Fads1, Mgmt, Tmed9, Mfsd2a, Perp, Eci3, SULT1C1, Acadl, Serpina3m, Rpl39, Tubb4b, Akr1a1, Nfib, Tfrc,
Nnt, Ctsc, Nit2, Gnpnat1, Pgrmc1, Hypk, Ca3, Pmvk, Etfb, Cyp4f6, Mrfap1, Mgst1, Nudt7, Gls2, RGD1565889, Dnaja2, Rps20, Tmem135, P4hb, Insig2, Creg1, Atp5mc1, Sult1a1, C4bpa, Marchf6,
Sigmar1, Rdh11, Pcbp1, Slpi, Pdcd2, Pxmp2, Dpyd, Nipsnap3a, Aadac, Slc27a2, Inmt, Tgoln2, Hsd17b10, Prdx1, Slc22a1, Cdh1, Pdia3, Ran, Gk, Ppa1, Fasn, Slc25a25, LOC120102456, Fgb, Smim14,
Gch1, Dgat2, Akr1c14, Ldha, UGT1A6, Tagln2, Akr1d1, Clpx, Smpd1, Echs1, Phlda3, Dusp3, Slc10a1, Ube2v2, Canx, C2, Pnrc1, Sub1, Tm4sf4, Acaa1b, Cmpk1, Gabarap, Ninj1, Rpsa, Pah,
Hhex, Cmbl, Puf60, Arf4, Nme1, Hprt1, Rida, Cyp51, Cyp3a18, Wbp1l, Sccpdh, Kdelr2, Nudt4, Otc, Decr1, Glul, Pgk1, Snw1, Son, Bkgd, Ces1c, Lamp2, Btg2, C3, Pemt,
Cept1, Gldc, Ang, Cp, Lypla1, Txnip, Dars1, Fads2, Pdia4, Acta2, Acaa2, Glod5, Acss2, Hmga2, Tsku, Rpl6, Serpina3c, Cyp3a23-3a1, Prelid1, Tmed7, Fkbp1a, Tacr1, Zfp36l1, Vegfa, Map2k5,
Ebpl, Pabir1, Hspa5, Acox1, Aadat, Auh, Hspa8, Oas1k, Cyb5a, Slc6a13, Vkorc1, Srd5a1, Uqcrc2, Fbp1, G3bp2, Asgr2, Gda, Ssr3, Pck1, Aldh3a2, Tpt1, Sod2, Fetub, Sert1, Gusb,
Bckdhb, Mvd, Popdc2, Ccdc47, Dstn, Adi1, Txn1
